Organism: Homo sapiens
Source: Enrichr library Drug Perturbations from GEO
Set type: genes differentially expressed after treatment with a drug or compound
Resource: http://www.ncbi.nlm.nih.gov/geo/

Up-regulated or higher (374):
ABCA1 ABCA12 ACSS2 ADAM21P1 ADAM29 ADGB ADHFE1 AHNAK2 AHR AKR1C3 ALOX5AP ALS2CL AMIGO2 ANKRA2 ANKRD1 ANKRD13C-DT ANKRD29 ANO5 ANTXR2 ANXA4 AOX1 APH1B APOBEC3C APOBEC3H ARB2BP
ARHGAP29 ARHGDIB ATOSA ATXN1 AVPR1B AXL BCL6 BCO1 BDH1 BDNF BEX2 BEX4 BHLHE40 BIRC3 BNC2 BSPRY BST1 BTG2 BTN3A2 BTN3A3 C1QB C1R CABYR CAMK2N1 CAPN1
CBLN2 CCDC80 CCNG2 CD24 CD274 CD82 CDC14C CDCA7L CDH10 CDK6 CDKL2 CDKN1A CEACAM1 CEL CFAP300 CFHR2 CHRNB1 CLCN4 CLDN12 COL8A1 CPA4 CREBRF CSF1 CT83 CXCR4
CYB5A CYFIP2 DAPK1 DDB2 DEFB114 DGKA DIRAS3 DNAI3 DNER DPYD DRAM1 DSP DUSP10 ECHDC2 EDA2R EFNB2 EHF ELK3 ELOVL7 EPAS1 EPCAM EPM2AIP1 EPS8L2 EVA1C FABP4
FAM107B FAM111B FAM131C FAM50B FAXDC2 FBXL21P FBXO47 FDXR FGF12 FGF6 FIGLA FLJ13744 FMO5 GABARAPL1 GALNT5 GAS6 GAS6-AS1 GCNT2 GDF15 GEM GFPT2 GLIS3 GLS2 GPR87 GPRC5A
GPRC5B GRAMD2B GSTA3 H1-5 H2BC3 H2BC9 H3C1 H3C12 HBP1 HESX1 HKDC1 HOXA6 HOXA7 HSD17B7P2 HSPA12A HTR2C IFI27 IFITM1 IGFBP4 IL1B IL7 INPP5D IRAG2 IRS1 ITGA3
ITGB4 KCNMB4 KCTD14 KHDRBS3 KIAA0087 KIF9 KIRREL3 KLHL24 KLRC4-KLRK1 KRT19 KRT6A KRT7 LAMC2 LAYN LCMT2 LIMCH1 LINC00314 LINC00334 LINC00654 LINC01106 LINC01356 LINC02249 LIPK LOC100128816 LOC100129940
LPCAT2 LPXN LRP1 LRP10 LTBR LYRM9 MAML2 MAPDA MARVELD2 MBL2 MBNL2 MDM2 MEIS1 METTL27 MFAP5 MGARP MGST2 MIR137HG MIR181B1 MIR21 MIR219A1 MIR455 MLLT3 MMP8 MNS1
MOSPD3 MPP4 MPZL3 MR1 MT2A MTCL3 MUC1 MYH16 NECTIN4 NFE2 NKAIN3 NMNAT2 NOX4 NPC2 NR2F2 NRP1 NUAK2 OAS1 OAS2 OCIAD2 OR11G2 OR13C2 OR13C4 OR1D5 OR1F2P
OR2L8 OR4N4 OR4X2 OR5AK2 OR5B12 OR5M3 ORM1 PADI2 PAG1 PAX8 PCDHA13 PCDHA2 PCDHA4 PDCD4 PDE1C PDGFC PDK4 PDLIM1 PIK3IP1 PLAT PLEKHG1 PLOD2 PLXNB2 PMAIP1 PMEPA1
PNPLA4 POLH POU4F1 PPP2R2B PRKAA2 PRLHR PROCR PRSS3P2 PSG3 PSTPIP2 PTPRJ PTPRM PUDP RAB27B RAPGEF5 RBM24 RBMS2 RFX5 RIN2 RNU4-2 RNU5B-1 RPS27L RPS6KA2 RPS6P6 S100A11
S100A6 SACK1B SAMD9L SAT1 SATB2 SCNN1A SEMA3A SERINC2 SERPINE1 SESN1 SESN2 SESN3 SFN SGK1 SLAIN1 SLC16A4 SLC2A12 SLC43A3 SLC44A2 SLC46A3 SLFN11 SMAD3 SNCA SNORA20 SNORD115-31
SNORD115-44 SNORD115-7 SNORD116-1 SNORD116-20 SNORD116-24 SNORD116-25 SNORD13P1 SNORD13P3 SNX19 SPATA18 SPIC SRGN STEAP2 STK32B SULF2 SUSD1 SYT11 SYT16 TAGLN2 TBL1X TCF4 TCP11L2 TES TFPI TGFA
TGFBI THBD TLR3 TLR4 TM4SF19 TM7SF2 TMBIM1 TMED10P1 TMEM229A TMEM71 TNFRSF10A TNFRSF9 TNFSF4 TNS3 TP53I3 TP53INP1 TPP1 TRAPPC1 TRIB1 TRIM55 TRIM59 TRPC4 TSPAN31 TSPAN5 TSTD1
TTYH3 TUBA1A UBA7 UCHL1 UGT2B10 VCAN VEPH1 WBP2 WNT5A YPEL2 YPEL5 ZBTB20 ZDHHC2 ZER1 ZHX2 ZMAT3 ZNF22 ZNF431 ZNF439 ZNF462 ZNF506 ZNF568 ZNF594 ZSWIM3

Down-regulated or lower (226):
ABCB5, ACTG2, ADAMTS1, ANKRD20A12P, ANKRD20A4P, ANKRD34A, BIN3-IT1, BLOC1S4, C10orf55, C1QTNF9, CAV1, CAV2, CCDC137, CCDC138, CD248, CDR1, CEP83, CFAP221, CFHR4, CHORDC1, CLLU1, COX8C, CRYGD, CST1, CYCS,
CYP2D6, CYSLTR2, DEFA6, DEFB107B, DEFB110, DHODH, DNAJC2, DNAPTP3, DPY19L2, DPY19L2P1, DRD1, DSG1, EBNA1BP2, EVA1A, FAM182B, FAM186A, FDXACB1, FGF7P6, FLJ00290, FLJ25715, FLJ32742, FLJ38379, FSD2, GAGE13, GAR1,
GDA, GNG4, GON7, GRAMD2A, H1-3, H2AC12, H2AC14, H4C15, H4C2, HEY1, HLA-DOB, HMGA2, HP, HPF1, HRH4, ID4, IFNW1, ISLR, ITPRIPL1, JAKMIP1, KCNE4, KIAA1656, KIR2DL4, KRT31, KRT6B,
KRTAP27-1, LBH, LCE2C, LCE2D, LGALS9, LINC00161, LINC00328, LIPN, LOC100034248, LOC100129476, LOC100130236, LOC100130876, LOC100131195, LOC100131506, LOC100133267, LOC100287290, LOC100506242, LOC284379, LOC441233, LOC441956, LOC645188, LPAL2, LRRC61, LRRC74BNL, LYAR,
MEIOB, MIR148B, MIR192, MIR202, MIR365A, MIR4453HG, MIR98, MIRLET7D, MPHOSPH10, MPIG6B, NAALADL2, NEFH, NPHS1, OR14C36, OR1S2, OR2B3, OR2M4, OR4F29, OR51A4, OR5A1, OR6B1, OR8H3, OR9A4, OTUD3, PARM1,
PCAT4, PCDHB18P, PCDHB2, PCDHB4, PIGH, PKIA, PMP2, PNN, POLR1G, POLR3H, PPIL6, PPM1L, PRADC1, PRM1, PRR23C, PSG6, PSMB8, PSMD12, PTPRZ1, PUS3, QTMAN, REP15, RPA4, RRP9, SERHL2,
SERPINA3, SFXN4, SLC17A3, SLITRK5, SND1-IT1, SNHG1, SNHG12, SNORA10, SNORA29, SNORA3B, SNORA41, SNORA44, SNORA62, SNORA70C, SNORA7B, SNORD102, SNORD105, SNORD109A, SNORD116-22, SNORD1A, SNORD1B, SNORD1C, SNORD25, SNORD26, SNORD31,
SNORD36B, SNORD42B, SNORD43, SNORD44, SNORD49A, SNORD4A, SNORD50B, SNORD51, SNORD6, SNORD61, SNORD63, SNORD74, SNORD75, SNORD77, SNORD78, SNORD79, SNORD80, SPANXN2, SUGT1P1, SYNPR, TAC1, TAF7L, TAS2R19, TAS2R20, TAS2R46,
TDRG1, TEKT2, THUMPD3-AS1, TIGD1, TIMM44, TMEM212, TMSB15A, TPRG1, TRGC2, TRGV5, TRHR, TTLL2, TTTY6, TTTY8B, VSTM2A, VWC2L, WDPCP, ZFHX3, ZNF214, ZNF544, ZNF559-ZNF177, ZNF587B, ZNF718, ZNF77, ZNF847P,
ZRSR2P1

Set: cisplatin DB00515 human GSE47856 sample 3156
Study: GSE47856
